Organism: Homo sapiens
Source: Enrichr library LINCS L1000 Ligand Perturbations
Set type: genes differentially expressed after treatment with a ligand
Resource: https://clue.io/

Up-regulated or higher (145):
- A2M (alpha-2-macroglobulin)
- ADGRL2 (adhesion G protein-coupled receptor L2)
- AKAP12 (A-kinase anchoring protein 12)
- ANXA10 (annexin A10)
- ATP13A3 (ATPase 13A3)
- AUTS2 (activator of transcription and developmental regulator AUTS2)
- BBOX1 (gamma-butyrobetaine hydroxylase 1)
- BCL2A1 (BCL2 related protein A1)
- BEX1 (brain expressed X-linked 1)
- CA2 (carbonic anhydrase 2)
- CALM1 (calmodulin 1)
- CALR (calreticulin)
- CCNA1 (cyclin A1)
- CCT2 (chaperonin containing TCP1 subunit 2)
- CD163 (CD163 molecule)
- CD164 (CD164 molecule)
- CD24 (CD24 molecule)
- CD53 (CD53 molecule)
- CENPE (centromere protein E)
- CEP15 (centrosomal protein 15)
- CHST2 (carbohydrate sulfotransferase 2)
- COL1A2 (collagen type I alpha 2 chain)
- COL3A1 (collagen type III alpha 1 chain)
- CRABP1 (cellular retinoic acid binding protein 1)
- CRABP2 (cellular retinoic acid binding protein 2)
- CREB3L2 (cAMP responsive element binding protein 3 like 2)
- CSRP2 (cysteine and glycine rich protein 2)
- CST6 (cystatin E/M)
- CTSB (cathepsin B)
- CXCL1 (C-X-C motif chemokine ligand 1)
- CXCL8 (C-X-C motif chemokine ligand 8)
- DNAH3 (dynein axonemal heavy chain 3)
- DUOX2 (dual oxidase 2)
- ECHDC2 (enoyl-CoA hydratase domain containing 2)
- EFHD1 (EF-hand domain family member D1)
- EFNB3 (ephrin B3)
- EGFL6 (EGF like domain multiple 6)
- ENPEP (glutamyl aminopeptidase)
- EYA1 (EYA transcriptional coactivator and phosphatase 1)
- FABP6 (fatty acid binding protein 6)
- FABP7 (fatty acid binding protein 7)
- FBN2 (fibrillin 2)
- FKSG49 (hepatocellular carcinoma-associated antigen HCA25b)
- FMO3 (flavin containing dimethylaniline monoxygenase 3)
- FN1 (fibronectin 1)
- FOXD1 (forkhead box D1)
- FXYD5 (FXYD domain containing ion transport regulator 5)
- FZD7 (frizzled class receptor 7)
- GABRE (gamma-aminobutyric acid type A receptor subunit epsilon)
- GATA6 (GATA binding protein 6)
- GLUL (glutamate-ammonia ligase)
- GPNMB (glycoprotein nmb)
- GPR137B (G protein-coupled receptor 137B)
- GUSBP11 (GUSB pseudogene 11)
- HILPDA (hypoxia inducible lipid droplet associated)
- HK2 (hexokinase 2)
- HLA-B (major histocompatibility complex, class I, B)
- HLA-DPA1 (major histocompatibility complex, class II, DP alpha 1)
- HLA-DRA (major histocompatibility complex, class II, DR alpha)
- HLA-DRB1 (major histocompatibility complex, class II, DR beta 1)
- HLA-E (major histocompatibility complex, class I, E)
- HLA-F (major histocompatibility complex, class I, F)
- HLA-G (major histocompatibility complex, class I, G)
- HMG20B (high mobility group 20B)
- HTRA1 (HtrA serine peptidase 1)
- IFITM3 (interferon induced transmembrane protein 3)
- IGHM (immunoglobulin heavy constant mu)
- IGL (immunoglobulin lambda locus)
- IGSF3 (immunoglobulin superfamily member 3)
- IRF4 (interferon regulatory factor 4)
- ITM2C (integral membrane protein 2C)
- KRT19 (keratin 19)
- LGR5 (leucine rich repeat containing G protein-coupled receptor 5)
- LITAF (lipopolysaccharide induced TNF factor)
- LMBRD1 (LMBR1 domain containing 1)
- LOC100286895 (cell division cycle 27 homolog pseudogene)
- LTBP4 (latent transforming growth factor beta binding protein 4)
- MAGEA12 (MAGE family member A12)
- MAGEA3 (MAGE family member A3)
- MAGEA6 (MAGE family member A6)
- MEG3 (maternally expressed 3)
- MGP (matrix Gla protein)
- MIA (MIA SH3 domain containing)
- MMP12 (matrix metallopeptidase 12)
- MMP9 (matrix metallopeptidase 9)
- MT1F (metallothionein 1F)
- MT1H (metallothionein 1H)
- MXI1 (MAX interactor 1, dimerization protein)
- NETO2 (neuropilin and tolloid like 2)
- NOTCH3 (notch receptor 3)
- NPDC1 (neural proliferation, differentiation and control 1)
- NQO1 (NAD(P)H quinone dehydrogenase 1)
- NR1H2 (nuclear receptor subfamily 1 group H member 2)
- OPHN1 (oligophrenin 1)
- PITPNC1 (phosphatidylinositol transfer protein cytoplasmic 1)
- PLA2G4A (phospholipase A2 group IVA)
- PLAUR (plasminogen activator, urokinase receptor)
- PLCB4 (phospholipase C beta 4)
- PMEPA1 (prostate transmembrane protein, androgen induced 1)
- PMP22 (peripheral myelin protein 22)
- POLR2I (RNA polymerase II subunit I)
- POU2AF1 (POU class 2 homeobox associating factor 1)
- PRODH (proline dehydrogenase 1)
- PSD3 (pleckstrin and Sec7 domain containing 3)
- PTPRK (protein tyrosine phosphatase receptor type K)
- RAB21 (RAB21, member RAS oncogene family)
- RGS1 (regulator of G protein signaling 1)
- RGS2 (regulator of G protein signaling 2)
- RNPS1 (RNA binding protein with serine rich domain 1)
- S100A8 (S100 calcium binding protein A8)
- SALL1 (spalt like transcription factor 1)
- SCD5 (stearoyl-CoA desaturase 5)
- SDC2 (syndecan 2)
- SELENBP1 (selenium binding protein 1)
- SEMA4C (semaphorin 4C)
- SERPING1 (serpin family G member 1)
- SFRP1 (secreted frizzled related protein 1)
- SKIC8 (SKI8 subunit of superkiller complex)
- SLC2A3 (solute carrier family 2 member 3)
- SOCS2 (suppressor of cytokine signaling 2)
- SOX11 (SRY-box transcription factor 11)
- SPARC (secreted protein acidic and cysteine rich)
- SRD5A1 (steroid 5 alpha-reductase 1)
- SRGN (serglycin)
- STC1 (stanniocalcin 1)
- TBX2 (T-box transcription factor 2)
- TGFBI (transforming growth factor beta induced)
- TIAM1 (TIAM Rac1 associated GEF 1)
- TIMP3 (TIMP metallopeptidase inhibitor 3)
- TLE5 (TLE family member 5, transcriptional modulator)
- TLN1 (talin 1)
- TMEM158 (transmembrane protein 158)
- TMEM231 (transmembrane protein 231)
- TMOD1 (tropomodulin 1)
- TNFRSF11B (TNF receptor superfamily member 11b)
- TPBG (trophoblast glycoprotein)
- TPM2 (tropomyosin 2)
- TPM4 (tropomyosin 4)
- TRIB1 (tribbles pseudokinase 1)
- TRIM2 (tripartite motif containing 2)
- TSEN2 (tRNA splicing endonuclease subunit 2)
- TUSC3 (tumor suppressor candidate 3)
- UCP2 (uncoupling protein 2)
- VEGFA (vascular endothelial growth factor A)
- WNT5A (Wnt family member 5A)

Down-regulated or lower (159):
ACTA1, ADH1B, ADIPOQ, AGR2, AGTR1, AKR1C1, AKR1C2, AMIGO2, APLP2, APOD, AQP1, AQP3, ASRGL1, ASS1, ATP6V1A, BANK1, BASP1, BCL6, BIRC2, BIRC3, C3, C6orf62, CASP10, CAT, CAV1,
CCL19, CDKN1C, CHGB, CILP, CKLF, CLGN, CLU, CPE, CPVL, CR2, CXCL12, CXCL14, CYFIP2, DAB2, DDX17, DEFB1, DEGS1, DLD, DMAC2L, DNAJB1, DNAJC12, DNM1L, DPP4, DPT, DPYSL2,
DPYSL3, DSG2, DST, EIF5A, ELOVL5, ETS2, FABP4, FBLN1, FOLR1, FOXN3, FXYD2, G0S2, GPX3, HAT1, HAUS3, HEXIM1, HOXC6, HSPB8, ICAM1, ID1, IFI6, IL18, INAVA, ING2, ITPRID2,
JADE2, KIF21B, KLF10, KRT15, KRT5, LCN2, LGALS2, LRIG1, LY86, MALL, MAP4K4, MAP7, MARCKSL1, MBNL2, MED13L, MGLL, MPZL1, MTHFD2, MYH10, NAV2, NEAT1, NEDD4L, NEDD9, NFATC3, NFIB,
NKX3-1, NPTX2, PAICS, PALMD, PEG10, PELI1, PIEZO2, PIP, PLA2G2A, PLLP, PPP3CA, PRKACB, PRPF4, PTGDS, RAB11FIP2, RALA, RBBP8, RDH11, RIN2, RNF138, ROBO1, RRP1B, SCGB2A1, SCNN1A, SCUBE2,
SEC22B, SERPINB5, SERPINE1, SERPINI1, SFN, SGCE, SGK1, SIK1, SLC25A46, SLC26A2, SLC27A2, SLC38A1, SPINK2, SRPX, SYBU, TCEAL1, TFAM, TGFBR2, TGFBR3, TKTL1, TM4SF1, TNFAIP2, TNFRSF10B, TOX3, TRIM29,
TSPAN7, UFM1, UGDH, USP1, VAT1, ZBTB35, ZNF185, ZNF318, ZNF586

Gene set: GAS6-MDAMB231
